Resveratrol_SNU-423
Homo sapiens, Harmonizome dataset Tahoe Therapeutics Tahoe 100M Perturbation Atlas

Resveratrol perturbation in SNU-423 cell line (Tahoe Therapeutics)

Set type: drug perturbation
Association: gene-drug perturbation associations by differential expression of gene following drug perturbation
Measurement: gene expression by RNA-seq

Increased expression (100):
SOD2, VEGFA, AKAP12, IGFBP3, FTH1, GBE1, VCAN, RND3, HDAC9, NDRG1, AGAP1, MAGI2, COL6A3, KCNMA1, EEF1A1, MMP12, PLIN2, FNDC3B, GRIN2A, NAV2, TRIO, TNS3, FNIP1, IMMP2L, GPC6,
ABCA1, HIVEP2, JMJD1C, NAMPT, FMNL2, FBXO32, PFKFB3, BACE2, STC2, RPS12, EGFR, VAC14, CEP250, ZHX2, ZMIZ1, PPARD, MACF1, PLOD2, TMEM132D, INHBA, PPP1R15A, AFF3, BNIP3, ETS1, DOCK5,
SMYD3, LRRFIP1, SQSTM1, EFNA5, MT2A, PPP1R18, PHF3, YEATS2, OPTN, IGFN1, RAB7A, XIAP, IGF1R, AFF4, ERRFI1, ITPR1, HERC4, HLA-A, MYOF, CITED2, SIPA1L1, ZNF292, CSGALNACT2, KIRREL1, FRMPD4,
GDF15, AKT3, FLOT1, KDM4C, CDH13, SH3PXD2B, PAG1, EVC, RUNX1, ZCCHC7, RAI14, TMSB4X, ARHGEF3, SMAD3, RPS6KA2, LOXL2, SLC2A3, OSBPL8, IL1RAPL1, EXOC4, CD109, ITGA2, SLC39A11, SUPT3H, NFATC2

Decreased expression (100):
- GAPDH (glyceraldehyde-3-phosphate dehydrogenase)
- SPARC (secreted protein acidic and cysteine rich)
- TMSB10 (thymosin beta 10)
- VCL (vinculin)
- TPT1 (tumor protein, translationally-controlled 1)
- FN1 (fibronectin 1)
- MARCKS (myristoylated alanine rich protein kinase C substrate)
- PTMA (prothymosin alpha)
- COL1A1 (collagen type I alpha 1 chain)
- HLA-B (major histocompatibility complex, class I, B)
- VIM (vimentin)
- FRMD4A (FERM domain containing 4A)
- UBC (ubiquitin C)
- ANXA2 (annexin A2)
- FTL (ferritin light chain)
- NUCKS1 (nuclear casein kinase and cyclin dependent kinase substrate 1)
- ITGB1 (integrin subunit beta 1)
- PGK1 (phosphoglycerate kinase 1)
- TOP2A (DNA topoisomerase II alpha)
- RPS27A (ribosomal protein S27a)
- DCBLD2 (discoidin, CUB and LCCL domain containing 2)
- NAP1L1 (nucleosome assembly protein 1 like 1)
- RPS24 (ribosomal protein S24)
- GNAS (GNAS complex locus)
- COL1A2 (collagen type I alpha 2 chain)
- HIF1A (hypoxia inducible factor 1 subunit alpha)
- IER3 (immediate early response 3)
- GLIS3 (GLIS family zinc finger 3)
- THBS1 (thrombospondin 1)
- ZFAND3 (zinc finger AN1-type containing 3)
- IQCJ-SCHIP1 (IQCJ-SCHIP1 readthrough)
- ACTG1 (actin gamma 1)
- EIF4A1 (eukaryotic translation initiation factor 4A1)
- EXT1 (exostosin glycosyltransferase 1)
- RTN4 (reticulon 4)
- NABP1 (nucleic acid binding protein 1)
- KPNB1 (karyopherin subunit beta 1)
- KDM3A (lysine demethylase 3A)
- HSP90AA1 (heat shock protein 90 alpha family class A member 1)
- ARL6IP1 (ARL6 interacting reticulophagy regulator 1)
- PALLD (palladin, cytoskeletal associated protein)
- OGA (O-GlcNAcase)
- RBM39 (RNA binding motif protein 39)
- SLC38A2 (solute carrier family 38 member 2)
- TUBB (tubulin beta class I)
- MKI67 (marker of proliferation Ki-67)
- SRGN (serglycin)
- PNRC1 (proline rich nuclear receptor coactivator 1)
- P4HA2 (prolyl 4-hydroxylase subunit alpha 2)
- ACSL4 (acyl-CoA synthetase long chain family member 4)
- RRBP1 (ribosome binding protein 1)
- ANLN (anillin, actin binding protein)
- DEK (DEK proto-oncogene)
- HNRNPA2B1 (heterogeneous nuclear ribonucleoprotein A2/B1)
- HSP90AB1 (heat shock protein 90 alpha family class B member 1)
- CALR (calreticulin)
- SFRP1 (secreted frizzled related protein 1)
- YWHAB (tyrosine 3-monooxygenase/tryptophan 5-monooxygenase activation protein beta)
- VDAC1 (voltage dependent anion channel 1)
- PNISR (PNN interacting serine and arginine rich protein)
- POTEF (POTE ankyrin domain family member F)
- TGFBI (transforming growth factor beta induced)
- TMEM263 (transmembrane protein 263)
- CD44 (CD44 molecule (IN blood group))
- PARP14 (poly(ADP-ribose) polymerase family member 14)
- GLIPR1 (GLI pathogenesis related 1)
- NRN1 (neuritin 1)
- FLNA (filamin A)
- PHLDB2 (pleckstrin homology like domain family B member 2)
- ENO1 (enolase 1)
- CENPF (centromere protein F)
- ADM (adrenomedullin)
- RPS21 (ribosomal protein S21)
- ATRX (ATRX chromatin remodeler)
- CALM2 (calmodulin 2)
- LAMP2 (lysosome associated membrane protein 2)
- RPLP2 (ribosomal protein lateral stalk subunit P2)
- HNRNPH1 (heterogeneous nuclear ribonucleoprotein H1)
- RPL9 (ribosomal protein L9)
- SMURF2 (SMAD specific E3 ubiquitin protein ligase 2)
- CD2AP (CD2 associated protein)
- SLC25A5 (solute carrier family 25 member 5)
- HUWE1 (HECT, UBA and WWE domain containing E3 ubiquitin protein ligase 1)
- KLF6 (KLF transcription factor 6)
- IFI6 (interferon alpha inducible protein 6)
- STC1 (stanniocalcin 1)
- SCD (stearoyl-CoA desaturase)
- SLC38A1 (solute carrier family 38 member 1)
- TFPI (tissue factor pathway inhibitor)
- TENT5A (terminal nucleotidyltransferase 5A)
- RPL11 (ribosomal protein L11)
- TNNC1 (troponin C1, slow skeletal and cardiac type)
- THOC2 (THO complex subunit 2)
- RPS4X (ribosomal protein S4 X-linked)
- PTP4A2 (protein tyrosine phosphatase 4A2)
- CTNND1 (catenin delta 1)
- STAT1 (signal transducer and activator of transcription 1)
- ZNFX1 (zinc finger NFX1-type containing 1)
- TMEM123 (transmembrane protein 123)
- CLIC4 (CLIC family member 4)
